Gene inhibition increases drug sensitivity in LK-2, AZD5991 (MCL1i) 1.0 µM
Homo sapiens, BioGRID ORCS

Phenotypic readout: cell proliferation|Inhibition of hit genes resensitizes LK-2 cells to MCL1 inhibition as determined by loss of viability measured by level of apoptosis (FACS sorting based on presence of fluorescent marker)

Cells: LK-2 (Lung Squamous Cell Carcinoma Cell Line)
Setup: Drug Exposure, 12 Hours, AZD5991 (MCL1i) 1.0 µM
Phenotype: response to chemicals
Library: CRISPRi-v2 (inhibition) (CRISPRi, inhibition, dCas9-KRAB)
Format: Pool, phenotype screen
Genes scored: 18788
Analysis: MaGeCK
Hit criterion: Score.2 (p-Value) < 0.01 AND Score.3 (FDR) < 0.25
Study: Kabir S (2019), PMID 31294695

Hits (17):
- RNF7 (ring finger protein 7): MaGeCK Score 7.7e-09
- CUL5 (cullin 5): MaGeCK Score 2.83e-07
- UBE2F (ubiquitin conjugating enzyme E2 F (putative)): MaGeCK Score 5.66e-07
- VDAC2 (voltage dependent anion channel 2): MaGeCK Score 6.54e-07
- EIF3H (eukaryotic translation initiation factor 3 subunit H): MaGeCK Score 6.87e-07
- KMT2A (lysine methyltransferase 2A): MaGeCK Score 1.5e-06
- CT83 (cancer/testis antigen 83): MaGeCK Score 2.53e-06
- INTS12 (integrator complex subunit 12): MaGeCK Score 6.69e-06
- CABP4 (calcium binding protein 4): MaGeCK Score 1.04e-05
- BTBD3 (BTB domain containing 3): MaGeCK Score 1.11e-05
- RFPL4AL1 (ret finger protein like 4A like 1): MaGeCK Score 1.61e-05
- EIF1 (eukaryotic translation initiation factor 1): MaGeCK Score 2.07e-05
- LZTFL1 (leucine zipper transcription factor like 1): MaGeCK Score 2.43e-05
- GIGYF2 (GRB10 interacting GYF protein 2): MaGeCK Score 3.54e-05
- EFTUD2 (elongation factor Tu GTP binding domain containing 2): MaGeCK Score 3.58e-05
- UFSP1 (UFM1 specific peptidase 1): MaGeCK Score 4.5e-05
- SMG7 (SMG7 nonsense mediated mRNA decay factor): MaGeCK Score 4.55e-05
